Set: CPC003 HA1E 24H-BRD-K14844937-10.0
Species: Homo sapiens
Database: Enrichr library LINCS L1000 Chem Pert
Set type: genes differentially expressed after treatment with a drug or compound
Resource: https://clue.io/

Up-regulated or higher (59):
ALDOA, ANXA2P1, ANXA2P2, AOX1, ASPN, ATP1B1, ATP2B2, BCL6, BDH2, BNIP3, CALM1, CAPG, CCDC15, CCDC30, CDC14B, CLEC1B, COPS8, COX7A2, COX7B, CYP2E1, ENDOU, ETF1, GCLC, H2BC8, HADHA,
IDH3A, IGHMBP2, IL16, IPO9, ITSN1, KATNA1, KBTBD11, LAMC3, LGR4, MMP11, MTMR2, NPHS1, NPHS2, NRCAM, OR10J1, P2RY2, PDGFRL, PLPBP, PPP3R1, PSRC1, PTMA, RPAIN, SASH3, SH2D3A, SNX11,
TAFAZZIN, YME1L1, ZNF10, ZNF33B, ZNRF4, ZSCAN12, ZSCAN16, ZYX, ZZEF1

Down-regulated or lower (43):
- AAGAB (alpha and gamma adaptin binding protein)
- ABCC6 (ATP binding cassette subfamily C member 6)
- ABCC8 (ATP binding cassette subfamily C member 8)
- ACSBG1 (acyl-CoA synthetase bubblegum family member 1)
- ADSL (adenylosuccinate lyase)
- AKIRIN2-AS1
- AKR1A1 (aldo-keto reductase family 1 member A1)
- AKR1C1 (aldo-keto reductase family 1 member C1)
- APOA1 (apolipoprotein A1)
- ARHGAP35 (Rho GTPase activating protein 35)
- ARID1A (AT-rich interaction domain 1A)
- ARPP19 (cAMP regulated phosphoprotein 19)
- ATP2C1 (ATPase secretory pathway Ca2+ transporting 1)
- ATRX (ATRX chromatin remodeler)
- B9D2 (B9 domain containing 2)
- BAHD1 (bromo adjacent homology domain containing 1)
- BATF (basic leucine zipper ATF-like transcription factor)
- BMP15 (bone morphogenetic protein 15)
- BNC2 (basonuclin zinc finger protein 2)
- BTG3 (BTG anti-proliferation factor 3)
- BUB1 (BUB1 mitotic checkpoint serine/threonine kinase)
- CBFA2T2 (CBFA2/RUNX1 partner transcriptional co-repressor 2)
- CDK5RAP3 (CDK5 regulatory subunit associated protein 3)
- CENPM (centromere protein M)
- CLDN7 (claudin 7)
- DR1 (down-regulator of transcription 1)
- DSG2 (desmoglein 2)
- ELOVL5 (ELOVL fatty acid elongase 5)
- EPB41L1 (erythrocyte membrane protein band 4.1 like 1)
- FAM222B (family with sequence similarity 222 member B)
- FN1 (fibronectin 1)
- GINS3 (GINS complex subunit 3)
- HEMK1 (HemK methyltransferase 1, mitochondrial release factors N(5)-glutamine)
- LST1 (leukocyte specific transcript 1)
- NAXD (NAD(P)HX dehydratase)
- NOTCH1 (notch receptor 1)
- PTK2B (protein tyrosine kinase 2 beta)
- PXN (paxillin)
- RNPS1 (RNA binding protein with serine rich domain 1)
- XBP1 (X-box binding protein 1)
- ZNF821 (zinc finger protein 821)
- ZNF83 (zinc finger protein 83)
- ZNF862 (zinc finger protein 862)
